Set: CPC014 HEPG2 6H-stk249718-10.0
Species: Homo sapiens
Database: Enrichr library LINCS L1000 Chem Pert
Set type: genes differentially expressed after treatment with a drug or compound
Resource: https://clue.io/

Up-regulated or higher (30):
ASAP2, ATP6V0A1, ATP8A1, C11orf71, CALU, CCDC59, CYP2A7P1, DTNA, ECPAS, G6PC2, GALR2, GJB3, HAVCR1, HNRNPA3, HUNK, ITM2B, KIF18B, KRT4, LOX, NOX1, NOX4, NR0B2, PPP1R10, PRCP, PRL,
PRPF4, PTPN21, TBC1D1, TFCP2, ZNF821

Down-regulated or lower (44):
- APOC4 (apolipoprotein C4)
- BLNK (B cell linker)
- ASH1L (ASH1 like histone lysine methyltransferase)
- CEACAM5 (CEA cell adhesion molecule 5)
- ATG3 (autophagy related 3)
- CD69 (CD69 molecule)
- PTPRO (protein tyrosine phosphatase receptor type O)
- DYNLL1 (dynein light chain LC8-type 1)
- DEPDC5 (DEP domain containing 5, GATOR1 subcomplex subunit)
- AAK1 (AP2 associated kinase 1)
- OPLAH (5-oxoprolinase, ATP-hydrolysing)
- ATF4 (activating transcription factor 4)
- FXR1 (FMR1 autosomal homolog 1)
- CPS1 (carbamoyl-phosphate synthase 1)
- NUP93 (nucleoporin 93)
- BCR (BCR activator of RhoGEF and GTPase)
- RAB27A (RAB27A, member RAS oncogene family)
- CPS1-IT1 (CPS1 intronic transcript 1)
- ASGR2 (asialoglycoprotein receptor 2)
- TBC1D31 (TBC1 domain family member 31)
- APOD (apolipoprotein D)
- PRKAR1B (protein kinase cAMP-dependent type I regulatory subunit beta)
- SATB1 (SATB homeobox 1)
- GNPDA1 (glucosamine-6-phosphate deaminase 1)
- VAPB (VAMP associated protein B and C)
- CHD3 (chromodomain helicase DNA binding protein 3)
- CTTN (cortactin)
- ELK4 (ETS transcription factor ELK4)
- ATP6V0E2 (ATPase H+ transporting V0 subunit e2)
- TFDP1 (transcription factor Dp-1)
- RAB21 (RAB21, member RAS oncogene family)
- REX1BD (required for excision 1-B domain containing)
- BLOC1S1 (biogenesis of lysosomal organelles complex 1 subunit 1)
- CACNB1 (calcium voltage-gated channel auxiliary subunit beta 1)
- CNTLN (centlein)
- RRAGA (Ras related GTP binding A)
- FOS (Fos proto-oncogene, AP-1 transcription factor subunit)
- KIFBP (kinesin family binding protein)
- ACACA (acetyl-CoA carboxylase alpha)
- RHOV (ras homolog family member V)
- CIB2 (calcium and integrin binding family member 2)
- ETV5 (ETS variant transcription factor 5)
- BRCA2 (BRCA2 DNA repair associated)
- HESX1 (HESX homeobox 1)
